Set: GPRC5A knockdown 96h MCF7
Species: Homo sapiens
Database: Enrichr library L1000 Kinase and GPCR Perturbations
Set type: genes differentially expressed after knockdown, knockout, mutation or overexpression of the named gene
Resource: https://clue.io/

Up-regulated or higher (300):
A4GNT, ACAP2, ACOXL, ACTG1, ADAM22, ADAM3A, ADAM5, ADAMTS20, ADCY10, AFF3, AKIRIN2-AS1, ALDH1L1, ALDOAP2, ALG12, ANKMY1, ANKRD26, AP3B1, APBB2, ARHGAP28, ARHGEF11, ATP1B4, ATXN3L, ATXN7L1, B3GALT1, B3GALT5,
B4GALT1, B9D2, BEST2, BFSP1, BLTP1, BMP8A, BMP8B, BPESC1, BRDT, CACNA2D1, CACNB1, CAMK2A, CAMTA2, CAPN10, CDH20, CEMP1, CEP164, CEP41, CFAP46, CFAP68, CFAP74, CHRNB3, CMA1, CNKSR2, CNTNAP2,
CRACDL, CRHR2, CSF3, CTAGE1, CTC1, CYSLTR1, DKFZP434C153, DNAJC28, DOC2A, DRD3, DUX4L8, EDN2, EEF2, ELOA2, ERC2-IT1, ESRRB, EVI5, FAM13C, FAM182B, FAM234B, FAM86C1P, FCGR1A, FN3K, FOXC2, FOXD2,
FOXE1, FOXL1, FRK, FZD8, G3BP1, GAGE1, GALR2, GARNL3, GCNT2, GDNF, GFRA2, GJA9, GLRA3, GP5, GPR132, GRIN2B, GSTK1, GTPBP10, GYPE, H2AC15, H2BC10, H2BC3, H3C1, H4C13, H4C6,
HCRTR1, HIBCH, HLA-DRB6, HMG20B, HMGB1, HPSE2, HS3ST3B1, HS6ST1, HTR7P1, HYDIN, IFNA10, IFNA16, IFNA2, IFNA21, IFNA8, IGH, IL1RAPL1, IL23A, IL25, IMPG1, INPP5B, INSL5, INSRR, ITPKA, IVD,
KCNB2, KCNJ4, KCNK2, KCNV1, KHDRBS2, KIF25-AS1, KIR3DL3, KRT35, KRT37, KRT85, KRTAP1-3, KRTAP4-7, LATS1, LBX1, LCOR, LHCGR, LINC00837, LLPH, LMF2, LOC100131298, LOC100294145, LOC441601, LOC57399, LPAL2, LRIT1,
LRRC14, LTBP4, LY6G6E, LZTS1, MAP2K6, MAP3K9, MBD5, MCM3AP, MED31, MEFV, MIER2, MROH9, MTOR, MYEF2, MYLK3, NECAP2, NECTIN1, NFATC4, NPHS1, NR2E3, NSD3, NTRK2, NXF2, OCM2, OGFOD2,
OR1E1, OR2B2, OR2W1, OR7A10, OTOF, OTOR, PAQR5, PCDH11X, PCDHB8, PCM1, PDE11A, PIGO, PKD2L2, PLA2R1, PLAAT2, PLCB2, PMAIP1, PNLIPRP1, POLR2A, PPBPP2, PPEF2, PPIAL4A, PRDM16, PRDM9, PRKN,
PRLR, PRO2012, PRRC2C, PTENP1, PTH, PTTG2, RABEP1, RAD51D, RASA3, RBMY2FP, REG1CP, RFX3, RGS14, RIMS2, RIPPLY3, RNASEL, RPL24, RPS6, RPS6KA6, SAGE1, SDHB, SEMA3D, SEPTIN4, SGCD, SH2D3C,
SH3GL3, SHPK, SIX6, SLC22A11, SLC23A2, SLC25A30, SLC25A6, SLC39A9, SLC49A3, SLC4A10, SLC5A2, SLC6A9, SLIT3, SP4, SPATA1, SPATA31F2P, SPEF1, SPIDR, SPIN2A, SPN, SPPL2B, SPTBN5, STAMBPL1, SVEP1, SYT5,
TADA2A, TAS2R13, TAS2R7, TAS2R8, TBX1, TCL6, TCP10L3, TCTN2, TEX14, TEX41, TIGD6, TLL1, TNK1, TNP2, TNS2, TP73, TRAV8-3, TREH, TREML2, TRIM48, TRIP11, TRPC5, TRPM1, TSPY1, TTC22,
TTTY2, TXNRD3, UFSP2, UNC5C, USP49, UTY, VDAC1, VENTXP1, VHL, VPS50, VSTM4, WARS2, WASHC5, WDR55, ZBTB33, ZBTB5, ZNF355P, ZNF471, ZNF528, ZNF668, ZNF749, ZNF780B, ZNF816, ZPR1P1, ZSCAN32

Down-regulated or lower (300):
ACD, ACE, ACKR2, ADAM7, ADRB3, AFF2, AOC4P, ARPIN, ARSB, BFSP2, BICD1, BRPF1, BRS3, BTBD7, BTC, BUD31, C2CD3, C3orf18, CA5A, CADPS, CASP10, CASP2, CCDC30, CCDC33, CCDC9,
CDH6, CDK13, CELF1, CHCHD7, CHD9, CHMP4A, CLASP2, CNR1, COLQ, COX6C, CRELD2, CRHR1, CRISP1, CRYBA4, CRYBB3, CRYGC, CRYGD, CRYZ, CSNK1E, CST8, CYP2U1, DDX28, DEFB126, DMC1, DNAAF8,
DNAH2, DNAJB12, DOK3, DTNB, DUOX1, ECE2, EDA, EDDM3A, EDDM3B, EIF1B, EIF4E2, ELP6, ELSPBP1, EPM2A, ERV3-2, ESS2, EXOG, FBXL5, FBXO22, FEM1B, FFAR3, FGF18, FGF23, FLJ11710, FLT4,
GALR1, GCGR, GDAP1L1, GEMIN7, GJA8, GNAT1, GNAT3, GPATCH2L, GPLD1, GPR12, GPR45, GPR50, GPX5, GRAP, GTF3C2, GUCY2F, H2AP, HAPLN2, HCRTR2, HEXA-AS1, HNRNPA1, HOXD13, HS2ST1, HTR1E, HYAL4,
IBA57, IFNW1, IFT54, IL18BP, IL2, IL21, IL22, IL5RA, INCENP, IP6K1, IRS4, JAK3, KCNA10, KCNAB3, KCNC2, KCND1, KCNH1, KCNH4, KCNJ5, KIAA0408, KIAA1614, KLF17P1, KLHL22, KLHL4, KPLCE,
L3MBTL1, LIN7B, LINC00574, LINC02249, LMAN1L, LOC100131510, LOC100506571, LOC441204, LOC730227, LTB4R2, MAP2K7, MARK2, MAST1, MATN1, MAU2, MED14, MEPE, MINDY2, MPL, MSH4, MTERF4, MTF2, MTMR3, MTMR8, MTNR1A,
MYCBP, MYL10, NEU2, NEUROD4, NIPAL3, NKIRAS2, NLGN3, NOL12, NOS1, NPFFR1, NPPA, NPVF, NR5A1, NRDE2, NUP42, OGG1, ONECUT1, OPRM1, OR1D2, OR1F1, OR2J2, OR2J3, OR7C1, OR7E19P, P2RX2,
PACC1, PART1, PAX4, PAX8, PBOV1, PBRM1, PGM5, PHAF1, PHF8, PIK3C2A, PITX3, PKNOX1, PLA2G2F, POU3F1, POU6F1, PPM1A, PPP1R2C, PRDM10, PRDX2, PRKAA2, PRO2964, PSG1, PSPN, PURG, QTMAN,
RAB40AL, RAD54L2, RAN, RASGRF1, RAVER2, RB1, RCVRN, REEP2, RGS6, RNF121, RNF6, RPL11, RPL13, RPL13A, RPL29, RPL31, RPL7, RPS16, RPS3A, RPS7, RRP8, RSPH14, RWDD1, S100A5, S1PR2,
SCAND2P, SEC14L4, SEZ6L, SF3B3, SIGLEC7, SIX5, SLC19A4P, SLC1A7, SLC22A7, SLC35A2, SLC9A3, SLCO5A1, SMIM2, SNAPC2, SNTB2, SOS2, SPAG11B, SRGAP3, ST8SIA2, ST8SIA3, SYNJ2, TACR1, TACR2, TBC1D31, TBX4,
TCP11, TDRKH, TEAD3, TEC, TEX10, TEX261, TIAL1, TMEM121, TMEM242, TMF1, TOPBP1, TPSD1, TPT1, TRBC2, TRMO, TRMT44, TRMT61A, TRPC2, TTC28, TTC38, UBE2D4, UBOX5, UCP1, ULK4, VAC14,
VRK3, WDR25, WNT16, XIST, XKR8, YIF1B, YY2, ZBTB35, ZBTB44, ZFP64, ZFPL1, ZIC4, ZMAT5, ZMYM2, ZNF154, ZNF208, ZNF254, ZNF257, ZNF408, ZNF41, ZNF410, ZNF44, ZNF574, ZNF695, ZSCAN26
